Organism: Homo sapiens
Source: Enrichr library Sciplex Drug Perturbation Signatures 2025
Set type: genes differentially expressed after treatment with a drug or compound
Resource: https://jaspar.elixir.no/

Up-regulated or higher (499):
PPARGC1A, CEMIP2, STPG2, ERBB4, SLC2A6, IARS1, STARD10, CDIPT, SLC25A36, HELZ, ABCC5, STK38, KRT13, SLC6A14, SLC39A11, GMDS, GRIK5, PMPCA, PTPN12, KALRN, MAP2K1, RGS6, PPP3CB, MED12, RMND1,
NR2F6, CAP1, ZFAND6, EIF4G1, TOR1AIP1, PSMC3, GAPDH, NHERF1, ZDHHC24, TRIM33, LGALS12, NBEAL1, PPP1R12B, RPL7, TBCA, TRAFD1, NUCB2, SLC25A21, RIN2, NRIP1, TMTC2, RPL30, GALNT11, RPL27, RPS9,
SSR4, EPB41L1, SDF4, GPRC5A, CELSR1, LTBP1, CENPB, FBP1, MAP3K1, RAD21, EEIG2, BAZ2B, SMARCC2, SMARCC1, QPRT, OSTM1, RSL1D1, ITGB5, FXYD3, AP5S1, MAZ, CTSD, CDK19, FOXO3, RPSA,
ZNF782, CCSER2, SDC4, ZNF609, RPS5, TRAPPC9, AMOTL1, AP1B1, SLC24A3, MXD4, SLC25A16, ATP5F1B, PDCD4, TBC1D9B, RHOT1, PCYOX1, RPS12, PPP1R10, IGFBP5, CNKSR3, ARPC4-TTLL3, STOX2, SYBU, SENP2, CDC42BPB,
SF3B3, PUF60, DAG1, GNB5, BAZ1B, BCAS4, SF3B2, SEC16A, SARS2, BCKDHB, SERPINE1, CUEDC1, GNGT1, MLLT3, STOM, MBNL3, VAC14, DNMBP, RDX, IFI6, RBM15, SECISBP2L, NCOA3, DTNA, ADAR,
TOPBP1, RBSN, RUFY1, PGCKA1, CAPNS1, CCAR1, NKTR, ABL2, TMEM64, NBPF15, RPS27, EPS15, NSD1, TMEM117, FBXW4, ZMYND11, POU2F1, ATP8B2, DCP1A, PTPRA, ST3GAL1, S100A11, HOOK2, IGFBP4, TSG101,
HNRNPF, LRPAP1, ZC3H7B, SMARCA5, COX8A, NPAS2, ERH, COX5B, BCAP29, N4BP3, SOS1, TFF3, PHKG2, ATXN2, RAB3D, EIF3A, FAM120A, MACROD2, PRDM10, CRYBG1, PHF3, DIAPH2, KRIT1, PLCG1, COA1,
BRCA2, FNBP4, SPECC1, HS6ST3, SBF2, CCSER1, RPL6, FIGN, HNRNPUL1, DFFA, RPS17, NFE2L1, EPN2, WDR37, SLC35D4, USP8, ZSWIM6, BCL2L1, ATL3, RTF2, VAV3, GULP1, FHIT, MZT2A, ASB8,
MYO1E, ITSN2, MPP2, TUT7, RGL2, GALNT6, MCC, UBE2I, SHLD2, SEC22A, EPHA6, SCAMP2, SET, GATA3, MAP3K3, KLF3, HSPB1, ATP5F1D, TOP2A, PRKG1, VTI1A, DDX24, LOC112694756, RPS28, ELF2,
EIF4G3, CEP350, AHCYL1, BUB1, SDC1, IMMP2L, PARD3, SAMD12, RPL34, RPS15, GPATCH2, COL12A1, DMXL2, UBXN4, SLC25A29, CCDC6, ARHGAP5, FAXDC2, HSPH1, KATNIP, APLP2, LARGE1, OCIAD1, GDNF, MCM10,
NABP2, UGDH, SLK, RPL32, TJP2, CYB561, CNOT4, LCOR, EIF2AK3, TAF7, CELSR2, BRAF, DHCR7, AK1, MAPK1, AKR1B10, KRT18, OAZ1, THEM6, SCAF1, FBXW5, DLGAP5, NKAP, PACS1, PCDH7,
BAZ2A, LRIF1, EIF4G2, SPTBN1, COP1, UBE2E1, FANCI, SCARB1, RBPJ, NUP210L, GABPB2, SH3D19, MBOAT1, GTF2I, POLDIP3, TLN1, ITFG1, MYOF, USP15, PTMA, MRPL37, GSR, RPL29, ATP6AP2, SNX29,
ZNF91, PARD3B, DDX5, RPS3A, SULF2, MRPL19, FBXW7, SREBF1, PCM1, CCN5, CDV3, SLC25A25, EIF2AK1, ARID2, SNX14, OSBPL1A, RAPH1, DOCK8, DST, RPS27A, GLRA3, UBL4A, DNM2, CPNE3, GREB1L,
MEPCE, BMPR2, LAMP2, RPL11, MAPK3, TULP3, ATP1A4, URI1, ACER2, ANKRD17, VCP, ETFA, PLIN3, LDHD, COBLL1, XRN2, JMJD8, ZNF652, VPS72, PLEC, PREX1, NRG3, SCUBE2, FAM193A, EMCN,
NBEA, H2AC6, KPNB1, SCD, CHST11, DIP2C, SCRN1, LATS2, CTPS2, NFIB, PSMD8, GNB2, RPL13A, AFAP1, LRRC8A, ARFGEF1, NXNL2, DIDO1, NR2F2, RSL24D1, ARB2A, ZCCHC7, ITGA3, ZBTB11, TGOLN2,
PSME4, ZSCAN5A, GAB2, ILKAP, RPL14, PLK2, CD9, PTDSS1, LYPD6, NINJ1, USP39, ATRAID, AMBRA1, SULT2B1, SLTM, KRT8, GPBP1L1, ADAMTS19, PXMP2, MED13, KRT19, GSE1, ZC3H3, TPD52, NEDD9,
RNF115, KPNA6, MRPL13, TBL1X, RETREG3, CBFA2T2, CST3, HACD2, AHNAK, ITFG2, RABEP1, KLHL24, HIPK1, SETD1B, TLE5, YWHAB, TNPO3, FOXN3, UBC, PROC, UBN1, DOCK5, PRSS8, FNBP1, MRPL41,
VPS13C, RPS11, E2F6, PITPNC1, RALGAPA2, PTPRK, GDE1, GUSB, ZFAND3, CALR, ACBD6, AKIRIN2, SCCPDH, RPL18, INTS3, OSBPL2, TAF12, GLCCI1, RB1CC1, HMGCR, STIM2, SMIM14, PHC3, YY1, DNASE1,
ATP11B, CREBBP, NDUFAF6, PTPRF, PRKCH, IFT38, NPM1, PKM, WDR45, RPL12, RPLP0, ZHX3, TPT1, NRCAM, KIAA0513, CTTN, RHOB, UQCRB, PRRC2A, STYXL1, TNFRSF11B, RET, RPS13, NAT8, TRIM24,
FAM120AOS, PRXL2A, BOD1L1, LRRC58, BAZ1A, CHN1, BCAS3, SLC25A24, ATP6V0D1, MARK4, RACK1, BRCA1, DENND1A, HNRNPK, MARK2, MDK, BSG, RFWD3, LAPTM4B, KIF2A, YWHAQ, CD151, KDM5A, SAE1

Down-regulated or lower (500):
ABCC3, ABR, ABTB2, ACTN4, ACTR3, ADIPOR2, AGAP1, AHCTF1, AKAP10, ALG8, ANKFY1, ANKIB1, ANO10, APBB2, APP, APPBP2, APRT, AREG, ARFGEF2, ARHGAP10, ARHGAP11B, ARHGAP44, ARID1B, ARL8B, ARSD,
ASAP1, ASCC3, ATAD2, ATP11A, ATP6V1H, ATP9A, AVL9, AXIN1, BCL2, BDP1, BIRC6, BMP7, BRD1, BRD10, BRD8, BRIP1, CA12, CA4, CABIN1, CAMK2G, CAMTA1, CAPZA1, CAPZB, CASZ1, CCDC124,
CCDC170, CCT2, CCT5, CCT7, CD24, CDC42BPA, CDK17, CDK4, CENPE, CHD8, CHD9, CHLSN, CKAP5, CLDN3, CLINT1, CLTA, CLTC, CMIP, CMSS1, CNNM2, COL4A5, COMMD10, COPB1, COPE, COX7A2,
CRTC3, CSDE1, CSE1L, CTCF, CTNNA1, CTNND2, CUL3, CXXC5, CYRIB, DAAM1, DCAF7, DCTN4, DCTN5, DDX42, DDX6, DENND1B, DICER1, DKK1, DLG1, DNAJC1, DNAJC5, DOCK1, DOK7, DPF2, DPH6,
DSCAM, EAPP, ECE1, EEF2, EIF2S1, EIF5AL1, ELAPOR1, ELK4, EMP2, ENSA, EPHA4, EPRS1, ERBB3, EVL, EXOC4, EXOC5, EXOC6B, EZH2, FAM120B, FAM222B, FANCA, FANCC, FARP1, FBXL17, FKTN,
FNDC3B, FOXK1, FOXN2, FOXP1, FRAS1, FRMD5, FRYL, FZR1, GALNT10, GATAD2A, GFPT1, GFRA1, GINM1, GLG1, GLYR1, GNB1, GNPTAB, GRB2, GREB1, GSPT1, GTF2A1, GTF2IRD1, H2AZ1, H3-3B, HADHA,
HCFC1, HECTD1, HECTD4, HECW2, HELZ2, HIF1A, HIPK2, HM13, HNRNPA1, HNRNPAB, HNRNPC, HS3ST3A1, HSP90AA1, HUWE1, IFT88, IGF1R, ILRUN, INO80, INPP4B, INSR, IQANK1, IRS1, ITCH, ITM2B, ITPKC,
IWS1, JAK2, JMJD1C, JPT1, JPT2, JUP, KANSL1, KAT6B, KCNK5, KCNK6, KHDRBS1, KIAA0232, KIF1B, KMT2E, KRCC1, KSR2, LCMT1, LIMS1, LIN52, LLGL2, LMNA, LMNB1, LONRF2, LPCAT1, LRIG1,
LRMDA, LRP1B, LRRC59, LSM14A, MALRD1, MAN1A2, MAP2K5, MAP3K2, MAP3K20, MAP3K5, MAP4, MAP4K3, MAP7, MAPK1IP1L, MAPKAPK2, MARK3, MAST4, MB21D2, MBNL1, MBTD1, MCM7, MCU, MECP2, MED13L, MEIS2,
METTL15, METTL2A, MGP, MIA3, MIDEAS, MKI67, MKLN1, MREG, MROH1, MRTFB, MSI2, MTSS1, MUC16, MYADM, MYL6, MYO16, MYO6, NAALADL2, NAP1L1, NASP, NAV1, NBPF19, NCAM2, NCAPD2, NCKAP5,
NDE1, NDUFA10, NECAB1, NELFB, NF1, NHSL1, NLN, NOL10, NOTCH3, NPAS3, NPEPPS, NRP1, NSD2, NUCKS1, NUFIP2, NUMB, NUP98, NVL, OBSL1, OGDH, PABPC1, PAK4, PAN3, PARD6B, PCBP3,
PCCA, PCLO, PDE8A, PDIA6, PDLIM5, PDS5A, PEDS1, PHACTR2, PHACTR4, PHF14, PHPT1, PHTF2, PIGL, PIK3CB, PIK3R1, PIP4K2A, PITPNA, PITPNB, PITRM1, PKP4, PLXDC2, PLXNA4, PMEPA1, PNKD, PNPT1,
POLE2, POLH, POLN, PPDPF, PPIB, PPP1R12A, PPP2R5E, PPP3CA, PRC1, PRICKLE2, PRIM2, PRKAG1, PRKCE, PRKCSH, PRKDC, PRLR, PRPF6, PRR11, PRSS23, PSEN1, PTGES2, PTPN14, PTPRE, PUM1, PUS7,
R3HDM2, RAB30, RAB31, RABGAP1, RABGAP1L, RAD18, RALY, RANBP17, RANBP9, RASSF8, RBBP4, RBBP8, RCOR1, RERE, RERG, RFX7, RHOBTB3, RNF130, RNF213, RPL10A, RPL15, RPL35, RPL37, RPL5, RPP38,
RPS18, RPS19, RPS2, RPS21, RPS6, RPS6KA5, RPTOR, RREB1, RRP12, RRP7A, RSRC2, RTF1, RTN4, RUNX1, RYBP, SCD5, SDK1, SEC11A, SEMA3C, SENP5, SENP6, SEPTIN6, SEPTIN9, SERINC3, SERPINA3,
SETD5, SHROOM3, SIDT1, SKIC3, SLC12A9, SLC1A5, SLC25A33, SLC35B1, SLC39A6, SLC43A2, SLC6A4, SLC7A2, SLC9A1, SLC9A2, SLC9A7, SLF2, SLMAP, SMURF1, SMYD3, SNRPD2, SNX4, SPPL3, SPTLC2, SPTSSB, SRGAP1,
SRGAP2, SRGAP2B, SRPK2, SRSF10, SSH3, SSR1, SSR2, ST3GAL3, ST8SIA4, STARD13, SUMF2, SVIL, SYAP1, SYNE2, SYT1, TAF1B, TANC2, TAPBP, TBC1D5, TBCK, TCF20, TCF25, TECPR2, TENM3, TET3,
TFF1, TFRC, TGFB2, THADA, THOC2, TIAM1, TMBIM6, TMCC1, TMEM120B, TMEM131, TMEM150C, TMEM205, TMEM43, TMOD3, TMTC3, TOMM20, TOMM40, TONSL, TPM1, TPM4, TPR, TRAP1, TRIM27, TRIM37, TRIO,
TRIP11, TRPM7, TSEN2, TTC28, TTF1, TUBA1B, TUFM, UBA6, UBE2E2, UBE2H, UBE2Z, UBE3C, UBE4B, UBR3, UBTF, UNK, UQCRH, USP32, USP33, USP34, USP37, UVRAG, VAMP8, VCL, VDAC2,
VMP1, VPS35, WARS1, WASF2, WDHD1, WDR59, WDR70, WWOX, WWTR1, XBP1, XIAP, YWHAE, ZC3HAV1, ZFC3H1, ZFP36L2, ZFP64, ZMYM2, ZNF106, ZNF148, ZNF217, ZNF33A, ZNF638, ZNF83, ZNRF3, ZSWIM5

Gene list: MCF7 RAMELTEON 100NM 24H
